Gene list: CPC006 HT29 24H-cay10618-10.0
Species: Homo sapiens
Database: Enrichr library LINCS L1000 Chem Pert
Set type: genes differentially expressed after treatment with a drug or compound
Resource: https://clue.io/

Up-regulated or higher (117):
- H2BC8 (H2B clustered histone 8)
- NRP2 (neuropilin 2)
- CYP2W1 (cytochrome P450 family 2 subfamily W member 1)
- SNCA (synuclein alpha)
- RRP8 (ribosomal RNA processing 8)
- EP400 (E1A binding protein p400)
- PTK2B (protein tyrosine kinase 2 beta)
- ERLIN1 (ER lipid raft associated 1)
- ACTG1 (actin gamma 1)
- GRID2 (glutamate ionotropic receptor delta type subunit 2)
- IL22RA1 (interleukin 22 receptor subunit alpha 1)
- BTF3P11 (basic transcription factor 3 pseudogene 11)
- CBFA2T2 (CBFA2/RUNX1 partner transcriptional co-repressor 2)
- CCR9 (C-C motif chemokine receptor 9)
- CDC40 (cell division cycle 40)
- DCAF10 (DDB1 and CUL4 associated factor 10)
- CNTN1 (contactin 1)
- CIZ1 (CDKN1A interacting zinc finger protein 1)
- GNL3L (G protein nucleolar 3 like)
- RPA2 (replication protein A2)
- ALDOB (aldolase, fructose-bisphosphate B)
- GTSE1 (G2 and S-phase expressed 1)
- DRD2 (dopamine receptor D2)
- MAIP1 (matrix AAA peptidase interacting protein 1)
- BTBD2 (BTB domain containing 2)
- ANP32A (acidic nuclear phosphoprotein 32 family member A)
- ARID5A (AT-rich interaction domain 5A)
- LOXL1 (lysyl oxidase like 1)
- HCRTR2 (hypocretin receptor 2)
- FBXO9 (F-box protein 9)
- PAX4 (paired box 4)
- ATAD2 (ATPase family AAA domain containing 2)
- PCDH7 (protocadherin 7)
- TANK (TRAF family member associated NFKB activator)
- ERGIC3 (ERGIC and golgi 3)
- ALMS1 (ALMS1 centrosome and basal body associated protein)
- DYNC2LI1 (dynein cytoplasmic 2 light intermediate chain 1)
- HOOK2 (hook microtubule tethering protein 2)
- GHR (growth hormone receptor)
- AGFG2 (ArfGAP with FG repeats 2)
- C5 (complement C5)
- TRIM13 (tripartite motif containing 13)
- GYS1 (glycogen synthase 1)
- BNC2 (basonuclin zinc finger protein 2)
- BATF (basic leucine zipper ATF-like transcription factor)
- HAX1 (HCLS1 associated protein X-1)
- PLS1 (plastin 1)
- CHRNA9 (cholinergic receptor nicotinic alpha 9 subunit)
- NAXD (NAD(P)HX dehydratase)
- SMC1A (structural maintenance of chromosomes 1A)
- ITSN2 (intersectin 2)
- CLPX (caseinolytic mitochondrial matrix peptidase chaperone subunit X)
- ASRGL1 (asparaginase and isoaspartyl peptidase 1)
- NAV2 (neuron navigator 2)
- CDH3 (cadherin 3)
- PMM2 (phosphomannomutase 2)
- ATP13A1 (ATPase 13A1)
- DCAF11 (DDB1 and CUL4 associated factor 11)
- FBXL6 (F-box and leucine rich repeat protein 6)
- DSG2 (desmoglein 2)
- PPARG (peroxisome proliferator activated receptor gamma)
- PLCE1 (phospholipase C epsilon 1)
- POLD4 (DNA polymerase delta 4, accessory subunit)
- PKP3 (plakophilin 3)
- ACTN2 (actinin alpha 2)
- CREB1 (cAMP responsive element binding protein 1)
- CCT8 (chaperonin containing TCP1 subunit 8)
- CPD (carboxypeptidase D)
- ACSF2 (acyl-CoA synthetase family member 2)
- COL8A2 (collagen type VIII alpha 2 chain)
- CCL4 (C-C motif chemokine ligand 4)
- AKR1C2 (aldo-keto reductase family 1 member C2)
- DNMT3L (DNA methyltransferase 3 like)
- PRKAG2 (protein kinase AMP-activated non-catalytic subunit gamma 2)
- SORBS3 (sorbin and SH3 domain containing 3)
- CBLL1 (Cbl proto-oncogene like 1)
- KANSL1L (KAT8 regulatory NSL complex subunit 1 like)
- CCDC144A (coiled-coil domain containing 144A)
- DTL (denticleless E3 ubiquitin protein ligase adapter)
- IGHM (immunoglobulin heavy constant mu)
- PHKB (phosphorylase kinase regulatory subunit beta)
- AKAP13 (A-kinase anchoring protein 13)
- RBM15B (RNA binding motif protein 15B)
- APOE (apolipoprotein E)
- ITGA8 (integrin subunit alpha 8)
- CEP76 (centrosomal protein 76)
- CACYBP (calcyclin binding protein)
- NOTCH1 (notch receptor 1)
- MNAT1 (MNAT1 component of CDK activating kinase)
- EPOR (erythropoietin receptor)
- COIL (coilin)
- CCL25 (C-C motif chemokine ligand 25)
- CD33 (CD33 molecule)
- ANKRD12 (ankyrin repeat domain 12)
- ADH5 (alcohol dehydrogenase 5 (class III), chi polypeptide)
- KCNH6 (potassium voltage-gated channel subfamily H member 6)
- CDHR1 (cadherin related family member 1)
- CLTA (clathrin light chain A)
- BTNL2 (butyrophilin like 2)
- NPRL3 (NPR3 like, GATOR1 complex subunit)
- EPN2 (epsin 2)
- PPFIBP2 (PPFIB scaffold protein 2)
- CLN3 (CLN3 lysosomal/endosomal transmembrane protein, battenin)
- JUN (Jun proto-oncogene, AP-1 transcription factor subunit)
- C2CD5 (C2 calcium dependent domain containing 5)
- PAGR1 (PAXIP1 associated glutamate rich protein 1)
- CAT (catalase)
- ZWINT (ZW10 interacting kinetochore protein)
- EP300 (EP300 lysine acetyltransferase)
- EIF3A (eukaryotic translation initiation factor 3 subunit A)
- CD81 (CD81 molecule)
- KCNJ5 (potassium inwardly rectifying channel subfamily J member 5)
- HDC (histidine decarboxylase)
- GRM4 (glutamate metabotropic receptor 4)
- APEH (acylaminoacyl-peptide hydrolase)
- PROS1 (protein S)
- SOS2 (SOS Ras/Rho guanine nucleotide exchange factor 2)

Down-regulated or lower (27):
ADGRB3, ANAPC5, ARHGAP15, ASAP3, ATP5MJ, ATP6V1D, AURKA, BTD, C2CD2, CACNB1, CAPN1, CHD7, COL5A1, DYRK1A, ERCC5, FKBP4, FMO2, GYG2, HCG4B, IKBKE, NRAS, NTRK2, NUP133, PLCB3, SESN1,
TIMM17B, WASF3
